# Genes Changed In HDACi 9B Treated Vs Untreated Friedreich Ataxia Patient Blood Cells GSE30933

Organism: Mus musculus
Source: Enrichr library HDSigDB Mouse 2021
Set type: gene signatures collected for Huntington's disease research
Resource: https://www.hdinhd.org/

Genes (46):
Klf9, Flad1, Nadsyn1, Aspscr1, Lypla1, Rcn3, Lztr1, Cnksr3, Ripk3, Itpr1, Ccdc71, Rassf5, Vezf1, Sfmbt2, Vasp, Nbr1, Alg3, Mbd6, Gar1, Lrch3, Nufip2, Spin1, Hnrnpa3, Atp13a1, Celf6,
Exoc7, Ets1, Tmem234, Rad21, Dck, Epc1, Taf15, Taok1, Med25, Sars2, Zgpat, Zbtb48, Rnf123, Foxp1, Dazap2, Ago2, Tra2a, Tmem175, Lbh, Naa10, Acadvl

Study: GSE30933
